Gene list: RARB knockdown 96h PC3
Species: Homo sapiens
Database: Enrichr library L1000 Kinase and GPCR Perturbations
Set type: genes differentially expressed after knockdown, knockout, mutation or overexpression of the named gene
Resource: https://clue.io/

Up-regulated or higher (300):
AAMDC, ACSS3, ACVR1B, ADISSP, AFF3, AGRP, AIRE, ALOX15, AMBRA1, AMH, ANKRD40CL, ANO2, AP3B1, APC, ARHGEF9, ARPP19, ASB1, ASS1, ASTN1, ATN1, ATP2B3, ATP5MG, ATP9A, BCL2L2, BEST2,
BICRA, BIN3, BLCAP, BMP3, C11orf71, C1orf216, C22orf31, CACNG2, CACNG5, CAMKK2, CAPN9, CARD10, CCDC30, CCDC33, CCDC69, CCDC93, CCL27, CD209, CDK5RAP1, CDKL5, CDO1, CEACAM3, CERS6, CETN1, CFAP46,
CHAT, CHN2, CHRNG, CIC, CISH, CLCN7, CLDN14, CNBP, CNKSR2, CNOT1, CNOT8, COL9A2, CPLANE2, CPNE3, CROT, CRYBB1, CRYBB2, CSNK2A2, DAGLA, DENND6B, DHRS1, DIO3, DKK3, DLG2, DMWD,
DNAAF8, DNALI1, DPY19L1P1, DRC11, DUSP21, E2F2, EFNA2, ELMO3, ENOX2, EPCIP, EPM2A, EPO, FAM163A, FBXO28, FBXW10B, FNBP4, FOXA1, FSHB, GABRA2, GBX1, GJA4, GJA9, GLI2, GNA15, GNG13,
GOSR1, GPR12, GPR137, GPR173, GPRC5D, GRID2, GRM1, GRM8, GRPEL1, GSTO1, GTF3C1, H2AC4, H2AP, H2BC15, HDLBP, HMGXB4, HOXC11, HOXC5, HPS6, HTR3B, HTR4, IBA57, IER3, IFT27, IGFBP3,
IGHA1, IGHG1, IL12A, INSIG1, INTS14, INTS3, ITGB1, ITIH4, KCNQ2, KCTD14, KDM7A, KIAA0040, KIAA0509, KIF17, KIR2DS1, KLF5, KRT36, KRT84, LINC00652, LINC03124, LOC100131532, LOC100287483, LOC100506571, LOC100507424, LOC100507630,
MAP2K1, MAP2K5, MAP3K13, MASP1, MAST1, MATN1, MECP2, MEGF6, MGAT5, MICU1, MLL4, MMP1, MOGAT2, MON2, MOSPD1, MPI, MPIG6B, MPP2, MPPED1, MRPL39, MSMO1, MT4, MYLIP, MYO15A, MYO15B,
NASP, NEU3, NEUROG3, NFATC4, NOS1, NPFFR1, NR1I2, NR2E1, NR4A1, NXPH3, NXPH4, OCM2, OLFML1, OPN1SW, OR11A1, OR2B6, OR7E156P, OSTF1, PCDHA6, PCDHGA10, PCGF1, PDK2, PGS1, PHGDH, PIGV,
PIWIL2, PLA2G10, PLA2G2E, PLCH1, POLR1C, PPARD, PPIEL, PPIL2, PPM1F, PPP1R2C, PPP6R2, PRAMEF10, PRKCE, PSG7, PSMD10, PTCD2, PTEN, RAB40AL, RALY, RANBP10, RANBP9, RARG, RBM26, RDH5, RDH8,
REM1, RGL1, RGS14, RHD, RLBP1, RMC1, RNASEH2B, RNF138, RNF8, RPA4, RPLP1, RPS14, RUNX1, S100A8, S1PR2, SAG, SAMD4B, SAP18, SAP30L-AS1, SCNN1A, SEC24D, SERPINI1, SFPQ, SIRT5, SLC16A8,
SLC1A2, SLC22A11, SLC38A7, SLC39A1, SLC5A2, SLC9A2, SLC9A3, SLC9A5, SLCO1C1, SMG6, SNTA1, SPACA9, SPAG11A, SPARC, SPINK4, SRPX2, SSH1, SSX3, ST14, ST7, ST8SIA2, SYN2, TACR1, TBC1D29P, TCP1,
TEAD4, TFIP11, TICAM1, TJP3, TMPRSS15, TMSB4Y, TRAPPC9, TRIM10, TRIM23, TRIP11, TSSK2, TTTY2, UBR2, UBXN2B, VAV3, VPS13C, WASF1, WNT16, WNT3, XKR8, XRCC3, ZNF609, ZNF76, ZNF771, ZNF79

Down-regulated or lower (300):
POMT2, DNASE2B, HTR7P1, NIN, OSTM1, BANP, EZH2, CORO1B, FXR1, CCNA1, PKD2L2, BID, DCAF17, CHAC1, CYP2A7P1, PURG, GPATCH2, GTF2H4, FGF23, EYA4, TRPC7, MFF, SLC4A7, SEMG2, MED20,
LRRC3, SNTG2, ROM1, HTN1, CBL, GABRA3, CHMP4A, MRPS18C, FIRRM, PSPH, ASPSCR1, DPH5, KLF12, XPA, GPR45, ADRB1, NPPC, ZNF639, TBL1Y, DOCK9, LOC100287590, ITGB5, TRGV5, TBX5, SKA1,
CHPT1, PSTPIP1, LSM3, EXOG, GNPDA1, TMEFF1, RASA3, CYP4A22, CCDC134, CD180, SULT2B1, CCL16, TNP2, UPK3B, HJURP, PRRG2, FAM66D, PSMB6, FRMD4B, LDHAL6B, SP1, LRFN3, DSCC1, BORA, IARS2,
EVC, CPSF4, PSD, CILK1, ISL1, EMSY, AGRN, AURKAIP1, CNN2, CROCC, PKNOX1, PCDHB8, RPL6, KIAA0319, AFF4, RERE, ITGA4, MAN1A2, DNAJC13, RASSF8, PFKFB2, MINDY1, CCT6A, NOS1AP, IL4,
SRGAP2, ZC3H11A, FAM162A, MYT1, ATP2C1, PSMC1, SLC9D1, SIDT1, DIO2, RTN4, ZIC4, RNF7, RALB, NRTN, RRP12, TKFC, SIRPG, RNF38, TMED10, SLC12A3, PTPN22, MYCN, PKD2L1, NKX3-1, KIF4A,
NTN3, EIF4G2, PRKAA2, GABRG3, HCFC2, B4GALT1, SLC17A1, LAMA2, LRP8, NEUROD2, NUDT18, QSER1, ARID3A, SPATA31C2, MPZL1, KIF1C, CFB, TAS2R8, TDRD1, H2AZ2, KPNB1, CALY, H2BC13, GNAI2, OAZ3,
EEF2KMT, ADCY10, SBF1, FMO6P, TNFSF18, RNF32, SLC13A4, HMGN2, PCDHB1, PPP4R4, PTPA, SCN9A, DSTNP2, LRRC8E, CENPF, MCCC1, USP4, SYT13, TBXAS1, TRBV10-2, TCEA1, RIMBP2, RASA1, PRUNE1, MRPL20,
DCUN1D4, ITGB1BP1, SLC7A2, DCLRE1B, CADPS2, MTNR1B, TBC1D1, LNPEP, RMI1, GSTCD, CCL17, SCN7A, NOP14-AS1, CDKL1, ASMT, IRAK3, LBX1, HEATR3, NUSAP1, CIRBP, HS3ST3B1, USP7, DICER1, STK16, C2orf42,
TAF6L, NEUROG2, GGA2, KHNYN, MUS81, DSC2, RRP9, MAFK, MACO1, NCBP1, SBNO1, F5, SKIC8, AGTPBP1, PCDHA5, YIPF1, ZNF174, PMS2P1, CENPN, CYP3A43, TM2D1, DYNLT1, NEUROD4, DZIP3, CDC6,
MAP1LC3C, TMEM50A, GRIP1, ANAPC13, RCAN3, GNL3, RAD51, GABRQ, RPL7, SRSF5, RAC1, MAP3K12, DAG1, NLRP1, SLC25A42, SMCHD1, ZBTB6, USP21, ASB7, ABCC4, TIMM9, PDSS2, CTDSPL, COA4, CUL4B,
SMG7-AS1, ZBED1, PUM2, CHM, CENPO, SLC22A17, EMC1, AURKA, GSTP1, CHD9, SEMA4A, NBR1, WDHD1, SORT1, ROBO4, PRO2012, NUP188, BUB1, TREX2, CDC25C, DNAJC3, TRDMT1, STUB1, ALDH3B2, P2RY6,
SETD4, SIM1, SACM1L, CTCF, ZP2, AVP, DSC1, SLC66A3, MUC8, CHRD, DDI2, C11orf21, QRICH1, RPL5, PMAIP1, EIF2B4, FBXW11, ATP5IF1, VPS45, TBX19, NPEPL1, JMJD7, ZNF764, VPS54, CDC27
